Gene list: SLC18A2
Species: Homo sapiens
Database: Harmonizome dataset LINCS L1000 CMAP CRISPR Knockout Consensus Signatures
Description: solute carrier family 18 (vesicular monoamine transporter), member 2. The vesicular monoamine transporter acts to accumulate cytosolic monoamines into synaptic vesicles, using the proton gradient maintained across the synaptic vesicular membrane. Its proper function is essential to the correct activity of the monoaminergic systems that have been implicated in several human neuropsychiatric disorders. The transporter is a site of action of important drugs, including reserpine and tetrabenazine (summary by Peter et al., 1993 [PubMed 7905859]). See also SLC18A1 (MIM 193002).[supplied by OMIM, Jan 2011] (NCBI Entrez Gene Database, 6571)
Link: https://ncbi.nlm.nih.gov/gene/6571
Set type: gene perturbation
Association: gene-gene associations by differential expression of gene A following perturbation of gene B
Measurement: gene expression by L1000 assay

Increased expression (249):
S100A8, KRT14, SLPI, CA2, CXCL12, CRYAB, CSTA, NLGN4X, ASS1, STK10, S100A9, IL32, XPO7, WT1, SCGB2A1, DNAJA3, CRABP2, KYNU, KRT17, IGFBP2, DEFB1, FABP4, CDKN1A, CLTB, SLC2A1,
CASK, CX3CL1, MAMLD1, HSPA1A, MGLL, SORL1, KLK10, CALML5, HMOX1, KLF4, PTPRZ1, KRT5, OSBPL10, SERPINB5, RET, TIMP1, TRIM14, CLCA2, TSPAN7, CRISP3, FXYD3, MFAP5, MFAP3L, CAV1, FHL1,
SCGB2A2, RUNX3, TRIM29, OXTR, MMP10, FBXO11, SFRP1, IFI27, KRT6A, BAG3, PDZD2, HMGCS1, KAZN, FGFBP1, GNAS, PIK3CD, NOP16, ASAP1, MAGEA3, ID4, IRS2, KLK7, STAP2, TFPI2, AQP3,
CHST15, KRT6B, ZMIZ1, RBMS1, C7, DMD, MYH10, SOX11, SCNN1A, ADAT1, AZGP1, VPREB1, LARP1, HSPB8, ZMYND8, NID1, NIBAN1, PEG10, IL6, MAGEA12, CPE, SGK1, SLC18A1, NPY1R, LGALS3BP,
SRPX, MT2A, MAGEA4, HYAL1, USP11, CITED2, PTHLH, ADCY9, IRAK1, KRT16, TNFRSF10B, PQBP1, PFKFB3, ACKR1, SGCE, GPRC5B, CD200, CXCL14, PODXL, RCAN1, ZYX, MATN2, NSG1, CAV2, SPRR1B,
IL27RA, TUBB6, IFIT1, MCAM, SEMA3C, SST, MX1, PI3, G0S2, MYO1D, TPBG, VLDLR, ARID4A, TUBB2B, TMEM255A, H1-0, S100A11, IFI16, FOXO1, MAP1LC3B, TFAP2C, RASA4, GABARAPL1, RPS4Y1, CARD10,
MUC16, ZNF512B, PDE4B, CEBPB, PEA15, AKAP8, ST8SIA1, UBA1, ZBED2, COX6C, KRT23, ITGA6, EIF3G, FGFR2, BMP2, TMED9, ROBO1, ANK2, MT1X, PDLIM2, HSP90AB1, TRAF3IP2, EIF4H, CD93, INHBE,
ADGRG2, PLXNA1, OPTN, PLXNB2, TIMM17B, MMP9, LAMB3, PROM1, ECM1, GOT1, HBD, FXYD5, LMCD1, FAF2, ITSN1, INAVA, CDH1, ST6GALNAC5, SLC39A8, BAMBI, TRIM16, CLIC5, SEMA5A, KLK8, ACKR3,
SLC22A4, MID1IP1, C5AR1, PSAP, U2AF1, COL15A1, ITPRID2, PRPF4, QPRT, EPHA2, C3, NPTX2, IFITM3, AOX1, IFIT3, TEAD4, NCALD, ALDH1A3, ZMAT3, IGFBP6, GSTP1, PKP2, MXRA5, THBD, S100A12,
GABRP, MT1H, IFITM1, FNBP1, ZNF185, DSG3, MAGEA1, MAGI2, IGFBP3, PLLP, CD14, LEF1, CELSR2, MAVS, AKR1B10, B4GALT5, GAS1, DDB2, RNF44, S100A14, SPRY4, MAFB, AHSP, MXRA7

Decreased expression (249):
MBOAT7 HERPUD1 AKR7A2 LYN TPSAB1 RAMP1 SFTPA2 AKR7A3 SRC SELENOF RHOB GALNT1 SPOCK1 CTSZ LSM5 PGC NRGN ENC1 CD300A CPA3 LMO3 APOC1 RNASE1 RGS4 SMYD3
SRGN AMD1 DDAH1 AGR2 SFTPB NPC2 MAP7 ALDH3A2 SNAP25 ADAM9 PRKACB TMEM14B PCCB COMMD8 PLOD2 DACH1 CEBPA BMP4 SFTPC ZNF22 REG1A ZBTB18 SLC25A14 RRAGA RNASE6
DMBT1 CKS2 TSEN34 POLE2 NUDT11 TESC CTSH ZSCAN18 DCXR ITGAE FASN PCP4 PMP22 NPR3 NPM3 EFNB2 HLA-DQA1 HLA-DMB PENK SCGB1A1 ELOVL5 XIC CA9 THAP12 MDFIC
RNF43 GTPBP8 ZBTB20 TMEM168 GLUL ECI2 MICAL2 RPA3 SREBF1 CD48 CRLF1 CCP110 SCD5 ENPP4 HNMT CAMK1 LXN LAMP5 CRYL1 NKX2-1 BBX GNG10 NELL1 AP5M1 TFAM
P4HA1 IFT57 EPS8 IGSF1 SNRPG CRYM C1QTNF3 TEX30 CASP2 MRPL48 MFNG EIF5A RAD21 DAPK1 LRRC17 TMEM126B SPINK1 SFN TMEM260 ING3 ENO2 KRAS ATP11B HMGN4 HNRNPL
NUP133 SH3GL3 ARHGEF12 LSM2 NMB RAP1A ABCD3 C1orf54 BEX1 PPP3CB NINJ2 TSPAN5 DCUN1D4 SEC23A MKNK1 GMFB PRKCB NTS RFNG RPS6KA5 TMEM14A CREB3L2 LTBP1 SH3BGRL IFT25
MXRA8 PAPSS1 CD9 SPON2 PTP4A2 ALDH2 CETN2 LGR5 ALCAM TCEAL9 RAB20 E2F2 HPGD AQP4 IPO13 PDP1 COL9A2 IFI6 HOXA11 EFEMP1 CRIP1 TST HLA-DOB MBL2 RUFY3
FAAH AGPAT5 TXNDC9 MRPL12 BPIFA1 ALG5 CXCL2 CD46 PPA2 NETO2 POLR1D BAG2 C5 LGALS1 TNFAIP8 ACADM APIP TIA1 UBE2E1 CNN3 ECHDC3 USP48 MERTK CTSE ICAM2
GALNT11 ABHD2 CD2 CDKN2C FAM30A HPGDS ENTREP1 ALPL PLS1 CNNM3 CTNNB1 BTBD1 ACTR3 VWA1 CD38 LSR EVI2A PAN2 FIS1 LBR ORC4 GSTO1 FCGRT EIF3E DNMT3A
IQGAP2 ACSL5 TPST2 ALDH1A1 RFK HPN CD244 HMGB3 CEMIP CEPT1 BCL2 NSL1 SFTPD ST18 CXCR4 CALU CA14 FOXA2 ICA1 LGMN LY86 TPCN1 ACO1 CHST12
